Set: CPC006 RMUGS 6H-BRD-K10705233-40.0
Species: Homo sapiens
Database: Enrichr library LINCS L1000 Chem Pert
Set type: genes differentially expressed after treatment with a drug or compound
Resource: https://clue.io/

Up-regulated or higher (73):
MVB12B, BLK, CPS1, EIF2S2, UBE3C, STK10, BCR, ADH5, CROCC, SLC27A3, HNF4G, DNPH1, KNOP1, ABHD5, ARID5B, CASS4, UBE2C, CDH3, MELK, COL1A1, MTHFD2, CCDC93, COL8A2, APOH, CD33,
ZMIZ1, DNAH9, CYP3A43, CPED1, RAB27A, ZWINT, EPB41L1, ANP32A, BRD4, MIR9-1HG, MAIP1, ZXDB, TCERG1, C2CD5, ARMCX6, TRIM13, GULP1, DPY19L2P2, NTRK2, CD3E, CIB2, ZWILCH, ADCY2, FBXL12, DBH,
CHD7, ASRGL1, CEP85, ERLIN1, BCL10, LPGAT1, AMDHD2, CYP2W1, IFNA2, UBTD1, ALDH6A1, ABCA5, CCR9, BCAR3, B4GALT4, FBXW10B, RAC2, CCL25, GATA1, CPS1-IT1, ACTG1, REX1BD, CDHR1

Down-regulated or lower (69):
- REEP4 (receptor accessory protein 4)
- KIR3DL1 (killer cell immunoglobulin like receptor, three Ig domains and long cytoplasmic tail 1)
- JAG2 (jagged canonical Notch ligand 2)
- PTMA (prothymosin alpha)
- RREB1 (ras responsive element binding protein 1)
- RPAIN (RPA interacting protein)
- DYNC1LI2 (dynein cytoplasmic 1 light intermediate chain 2)
- ACTB (actin beta)
- DBI (diazepam binding inhibitor, acyl-CoA binding protein)
- LHCGR (luteinizing hormone/choriogonadotropin receptor)
- LST1 (leukocyte specific transcript 1)
- CAPG (capping actin protein, gelsolin like)
- DUSP7 (dual specificity phosphatase 7)
- ADCY9 (adenylate cyclase 9)
- FBXO24 (F-box protein 24)
- FASTKD5 (FASTK mitochondrial RNA regulator 5)
- HAVCR1 (hepatitis A virus cellular receptor 1)
- RETREG2 (reticulophagy regulator family member 2)
- SPINK2 (serine peptidase inhibitor Kazal type 2)
- GNG5 (G protein subunit gamma 5)
- ENDOU (endonuclease, poly(U) specific)
- GRIN1 (glutamate ionotropic receptor NMDA type subunit 1)
- NR2E3 (nuclear receptor subfamily 2 group E member 3)
- ANK1 (ankyrin 1)
- CLCNKB (chloride voltage-gated channel Kb)
- DTX2 (deltex E3 ubiquitin ligase 2)
- PTPN13 (protein tyrosine phosphatase non-receptor type 13)
- SYNRG (synergin gamma)
- PLXNB2 (plexin B2)
- ATP8B2 (ATPase phospholipid transporting 8B2)
- SOX11 (SRY-box transcription factor 11)
- EYA2 (EYA transcriptional coactivator and phosphatase 2)
- NQO2 (N-ribosyldihydronicotinamide:quinone dehydrogenase 2)
- ATXN1 (ataxin 1)
- NPEPL1 (aminopeptidase like 1)
- AKAP13 (A-kinase anchoring protein 13)
- DLG4 (discs large MAGUK scaffold protein 4)
- NR4A2 (nuclear receptor subfamily 4 group A member 2)
- CD40 (CD40 molecule)
- HFE (homeostatic iron regulator)
- SPRED2 (sprouty related EVH1 domain containing 2)
- IFT81 (intraflagellar transport 81)
- PVR (PVR cell adhesion molecule)
- CTSL (cathepsin L)
- ITCH (itchy E3 ubiquitin protein ligase)
- PPP2R5B (protein phosphatase 2 regulatory subunit B'beta)
- CRTAP (cartilage associated protein)
- HTR3A (5-hydroxytryptamine receptor 3A)
- NRP1 (neuropilin 1)
- TJAP1 (tight junction associated protein 1)
- ATP5MJ (ATP synthase membrane subunit j)
- ATP2B2 (ATPase plasma membrane Ca2+ transporting 2)
- KCNJ12 (potassium inwardly rectifying channel subfamily J member 12)
- SRC (SRC proto-oncogene, non-receptor tyrosine kinase)
- RPA1 (replication protein A1)
- PRX (periaxin)
- DTNA (dystrobrevin alpha)
- HTR5A (5-hydroxytryptamine receptor 5A)
- CUL4B (cullin 4B)
- CCNC (cyclin C)
- MMP2 (matrix metallopeptidase 2)
- PRC1 (protein regulator of cytokinesis 1)
- RELB (RELB proto-oncogene, NF-kB subunit)
- ATP2A3 (ATPase sarcoplasmic/endoplasmic reticulum Ca2+ transporting 3)
- PPID (peptidylprolyl isomerase D)
- SKIC2 (SKI2 subunit of superkiller complex)
- IFFO1 (intermediate filament family orphan 1)
- SERPINB13 (serpin family B member 13)
- CHML (CHM like Rab escort protein)
